Gene set: Genes Down-Regulated In Mural Cells Of HD Patients Vs Control PMID32681824
Species: Mus musculus
Database: Enrichr library HDSigDB Mouse 2021
Study: PMID:32681824
Set type: gene signatures collected for Huntington's disease research
Resource: https://www.hdinhd.org/

Genes (437):
Abca5, Abca6, Abcc9, Abhd5, Abi2, Actb, Actg1, Acyp2, Adam22, Adgrd1, Adgrf5, Adgrl3, Adk, Adm, Ahi1, Akap12, Akap7, Amotl1, Angptl4, Ankrd12, Anks1b, Ano3, Apbb2, Apoo, Arfgef1,
Arglu1, Arhgap24, Arhgap29, Arhgap42, Arhgef17, Arhgef40, Arnt2, Arpc3, Arpp19, Arpp21, Arrb1, Arsg, Asap1, Ascc3, Aspn, Atp10d, Atp1a2, Atp2b1, Atp8b1, Auts2, Axl, B2m, Bach1, Baiap2l2, Bex3,
Bicd1, Blcap, Btbd9, Btg2, C2cd2, Cacna1c, Cald1, Calm1, Cc2d2a, Ccdc3, Ccdc66, Cd46, Cd63, Cd9, Cdc42bpa, Cdh11, Cdh6, Cebpd, Cfhr4, Cggbp1, Cirbp, Cntn4, Cntn5, Cobll1, Col18a1,
Col4a1, Col4a2, Col4a3, Col4a4, Col5a2, Col5a3, Col6a2, Col7a1, Colec12, Cox7c, Cpe, Cpm, Cpq, Crem, Ctdspl, Ctsl, Cyp1b1, Cyth3, Daam2, Dach1, Dcn, Ddah1, Ddx18, Ddx21, Ddx24,
Ddx5, Decr1, Dgkb, Dhx29, Dkk3, Dlc1, Dlg1, Dmd, Dnm1l, Dok6, Dph6, Dpysl2, Dynll1, Edil3, Eef1a1, Egr1, Eif1, Eif2s2, Eif4a2, Eln, Eml4, Epas1, Epb41l2, Epc1, Eps8,
Epsti1, Erap1, Erich1, Esf1, F3, Fars2, Fbln1, Fez2, Fgd4, Fgf1, Fhl2, Filip1l, Fkbp10, Flna, Fn1, Fnbp4, Fndc3a, Frmd3, Frmd6, Fry, Fstl1, Fth1, Fus, Gadd45b, Gcc2,
Ggt5, Gnas, Gpatch2, Gpc5, Gria4, Grk3, Grk5, Grm3, Grm8, Gucy1a2, Hdac8, Hint1, Hnrnpa2b1, Hnrnpc, Hnrnpdl, Hspa12a, Hspa5, Ier2, Ifi44l, Ifitm1, Ifitm2, Igfbp2, Igfbp7, Ilk, Inpp4b,
Itga1, Itga10, Itgb1, Itgb5, Itgbl1, Itih5, Itm2b, Itm2c, Jade1, Jak1, Jmjd1c, Junb, Kcnb1, Kcnip4, Klhl23, Klhl5, Kmt5b, Ktn1, Lama2, Lama4, Lamb1, Lamc3, Ldb2, Lima1, Lin7a,
Lpl, Lrp4, Lrpap1, Lrpprc, Ltbp2, Lzts1, Macrod2, Mafk, Map4, Map4k3, Mcl1, Med12l, Mef2c, Mgll, Micu3, Mis18bp1, Mlxip, Mon2, Mosmo, Mpped2, Mt3, Mterf4, Myl12b, Myo1b, Naaladl2,
Nav2, Nbeal1, Ncbp3, Nck2, Nedd9, Negr1, Nfkbia, Nhsl1, Nkd1, Nktr, Nlk, Notch3, Nox4, Nptn, Nr4a1, Nsd3, Nsf, Ntm, P2ry14, Pag1, Pamr1, Papss2, Parp14, Pawr, Paxbp1,
Pbp2, Pcbp3, Pcm1, Pcnx4, Pcp4, Pdcd7, Pde2a, Pde5a, Pde7b, Pde8a, Pde8b, Pdgfrb, Pdzd2, Peak1, Penk, Per3, Phc2, Phf10, Phkb, Phlda1, Phldb1, Pid1, Pilrb2, Pkp2, Plagl1,
Plce1, Plp1, Plpp1, Plxdc1, Pmepa1, Pnisr, Pnn, Ppib, Ppm1h, Ppp1r10, Prex2, Prkcb, Prkn, Prmt2, Prpf4b, Prrx1, Ptchd4, Pten, Ptn, Ptpdc1, Ptpn1, Pum3, Rab11a, Rad23b, Ranbp17,
Raph1, Rasa1, Rasal2, Rbm20, Rbms3, Rbmx, Rbmxl1, Rcsd1, Reep5, Rerg, Rev3l, Rftn1, Rgs5, Rgs7bp, Ric1, Ripk1, Rnd3, Rnf111, Rnh1, Rpl10-ps3, Rpl10a, Rpl14, Rpl15, Rpl24, Rpl29,
Rpl30, Rpl5, Rps27a, Rps4x, Rps6, Rps6ka2, Rps7, Rps9, Rsrp1, Runx2, Ryk, S100a11, Sat1, Sbf2, Scfd1, Scfd2, Scg2, Sclt1, Scmh1, Sdk1, Secisbp2, Selenom, Selenos, Sema3c, Senp6,
Serf2, Serinc1, Sfpq, Sgcd, Sgip1, Sgpl1, Sh2b3, Sh3rf1, Slc12a2, Slc12a7, Slc16a6, Slc19a1, Slc1a2, Slc1a3, Slc20a2, Slc22a23, Slc2a12, Slc38a11, Slc6a1, Slc6a12, Slc6a13, Smc6, Smim19, Smim3, Smoc2,
Smyd3, Snap25, Snrk, Snrnp70, Sntb1, Son, Spag16, Sparc, Sparcl1, Spp1, Spry1, Spsb1, Sqstm1, Srp14, Srpx2, Srsf10, Srsf5, Srsf7, Ssh1, St3gal5, Stard13, Stxbp4, Sumf1, Svep1, Syt1,
Tac1, Taf1d, Tefm, Tenm3, Tesc, Thbs2, Timp1, Tmem168, Tmem204, Tmsb10, Tmsb4x, Tns2, Tns3, Tpm1, Tpt1, Trip12, Trmt10b, Trpc3, Ttc14, Ttn, U2surp, Uap1, Uck2, Ugp2, Usp12,
Usp47, Usp53, Vmp1, Vopp1, Wsb1, Xaf1, Xpo6, Xrcc5, Yme1l1, Zeb1, Zranb2, Zswim5
